Organism: Homo sapiens
Source: Harmonizome dataset Carcinogenome Chemical Perturbation Carcinogenicity Signatures
Set type: small molecule perturbation
Association: gene-small molecule perturbation associations by differential expression of gene following small molecule perturbation
Measurement: gene expression by L1000 assay

Increased expression (26):
- ABCC5 (ATP binding cassette subfamily C member 5)
- PEX11A (peroxisomal biogenesis factor 11 alpha)
- NR1H2 (nuclear receptor subfamily 1 group H member 2)
- ATP11B (ATPase phospholipid transporting 11B (putative))
- SFTPB (surfactant protein B)
- NOSIP (nitric oxide synthase interacting protein)
- DHX29 (DExH-box helicase 29)
- IKBKE (inhibitor of nuclear factor kappa B kinase subunit epsilon)
- RRS1 (regulator of ribosome synthesis 1)
- IKZF1 (IKAROS family zinc finger 1)
- MYLK (myosin light chain kinase)
- GPER1 (G protein-coupled estrogen receptor 1)
- POLG2 (DNA polymerase gamma 2, accessory subunit)
- P4HTM (prolyl 4-hydroxylase, transmembrane)
- TBXA2R (thromboxane A2 receptor)
- LOC122526780 (uncharacterized LOC122526780)
- CXCL2 (C-X-C motif chemokine ligand 2)
- SUV39H1 (SUV39H1 histone lysine methyltransferase)
- ABHD6 (abhydrolase domain containing 6, acylglycerol lipase)
- ANO1 (anoctamin 1)
- PF4 (platelet factor 4)
- AKT1 (AKT serine/threonine kinase 1)
- EPHA2 (EPH receptor A2)
- SLC39A14 (solute carrier family 39 member 14)
- RPA3 (replication protein A3)
- TRIM13 (tripartite motif containing 13)

Decreased expression (22):
- OXA1L (OXA1L mitochondrial inner membrane insertase)
- TLE1 (TLE family member 1, transcriptional corepressor)
- KDM3A (lysine demethylase 3A)
- VAT1 (vesicle amine transport 1)
- LDHD (lactate dehydrogenase D)
- PCNA (proliferating cell nuclear antigen)
- HMG20B (high mobility group 20B)
- MAPK13 (mitogen-activated protein kinase 13)
- WASHC4 (WASH complex subunit 4)
- FBXL12 (F-box and leucine rich repeat protein 12)
- COG2 (component of oligomeric golgi complex 2)
- LOC124907782 (dual specificity protein phosphatase 22)
- RPN1 (ribophorin I)
- PLK1 (polo like kinase 1)
- THAP11 (THAP domain containing 11)
- HSD17B11 (hydroxysteroid 17-beta dehydrogenase 11)
- CCNB1 (cyclin B1)
- CCNB2 (cyclin B2)
- CCDC86 (coiled-coil domain containing 86)
- ILF2 (interleukin enhancer binding factor 2)
- SLC7A5 (solute carrier family 7 member 5)
- PPP2R3C (protein phosphatase 2 regulatory subunit B''gamma)

Gene list: CRCGN010_HEPG2_24H:K24
p,p'-dichlorodiphenyl sulfone 1.26 um perturbation at 24 h in HEPG2 (Carcinogenome)
